# CPC006 A375 24H-tg101348-11.1

Organism: Homo sapiens
Source: Enrichr library LINCS L1000 Chem Pert
Set type: genes differentially expressed after treatment with a drug or compound
Resource: https://clue.io/

Up-regulated or higher (181):
CD4, CAPN9, CACNA1D, DCAF6, PPP2R5D, HIGD2A, ETV2, TANC2, ARHGEF3, RASGRP2, DAPK1, PCNA, EXOSC4, PIH1D1, ENTREP3, TBC1D1, IFNW1, ZNF329, CYP2E1, TRAP1, PKP3, TXNRD1, ATP1B1, SMARCA4, PPFIBP2,
ELK1, CAPN10, DNMT3L, ALMS1, RPAIN, IFT122, EPAS1, DNMT1, ITGA8, ODR4, LOC145678, APPBP2, EPOR, TAPBPL, NABP1, NCR1, MLEC, PROM1, NAXD, DSTNP2, BHLHE40, PGAM1, ITGB1BP1, NSUN5, CA12,
ARID4B, WSB1, NR0B1, YME1L1, COPS7B, P4HA2, ALDH3A2, CRISP1, ENDOU, CTSZ, HSPA1L, CBFA2T2, NR0B2, AP1S1, EI24, STK10, ARHGAP28, ASCL1, EFCAB11, TALDO1, CAPG, HIC2, PNP, OAT, MAPRE3,
PVR, RTN3, PTK2B, TGOLN2, COPS8, XK, PPFIBP1, SIGLEC8, FOXC2, HUNK, NR3C1, ATXN2L, PPP3R1, NOTCH1, TJAP1, CEP104, DEFB1, CLPX, PRPH, NEU2, AKAP8L, DTX2, NSUN5P1, ISYNA1, ING1,
ANXA2P1, INTS9, ANXA2P2, ALDH1L1, CHAC1, CYP2R1, MACO1, HUS1, FAM53C, IGF1R, DSG2, ADARB2, ITPR1, RAD50, PPIA, ACTR1A, GFI1, ARG1, SFRP1, BCL7C, ABI2, NPM1, ANKMY1, ACD, TDRD3,
CCDC86, SYNGR3, NOX4, DLGAP4, SZRD1, INF2, GOLGB1, GRIK1, GRM7, KLHL20, FOXM1, RELB, FUBP1, CCND2, ATN1, CHRDL1, SPICE1, CALU, HERC5, DUSP22, PTPRC, H2BC4, L1CAM, LDLRAP1, AKR1C2,
FAM174C, RABEPK, GNL3L, APOE, TAF1A, FZD9, WASHC3, TAX1BP1, KBTBD11, KLHL27, PPP1CA, NPR2, CDS2, TCP11L1, ABI3BP, PLPBP, CRH, ITGBL1, TIMP3, HMGXB4, FAH, ZNF148, DKK3, INPP5B, ENPP1,
UBR7, DCAF11, BTF3P11, TGFBR2, TCTA, DST

Down-regulated or lower (316):
AAK1, ABCD1, ABHD2, ACOT13, ACSBG1, ACTB, ACTR5, ADAM12, ADAM5, ADCK2, ADCY1, ADCY10, ADCY2, ADGRB3, ADGRE3, AHNAK, AKAP8L, ALAD, ALOX12, ALOX12B, ALOX5, AMBRA1, AMD1, AMH, ANKHD1,
ANKLE2, ANKRD12, ANKRD2, ANKRD27, ANKRD55, ANO10, ANXA2, ANXA3, ANXA5, AP1M2, AP4S1, APAF1, APP, APPBP2, AQP1, ARAP3, ARF1, ARHGAP25, ARHGAP26, ARHGDIB, ARHGEF10, ARHGEF40, ARIH2, ARL1, ARL2,
ARMC8, ARMC9, ARMCX5, ARRB2, ARSB, ARSL, ASB1, ASIC2, ASNS, ASTN1, ASXL1, ATG4B, ATP2B1, ATP5MC2, ATP5MJ, ATP6AP2, ATP6V1A, ATP6V1D, ATP8B4, BABAM2, BACH1, BCAR3, BCL2L1, BCL6, BMP10,
BMPR2, BOP1, BTN3A1, C1orf159, C1orf35, C22orf31, C2CD2, C7, CADM4, CALCOCO1, CALM1, CALML4, CALR, CAMK2G, CASP10, CASP3, CCL5, CD47, CD6, CD84, CD86, CDC123, CDC14A, CDC16, CDC42EP3,
CDH18, CDKL5, CENPA, CES3, CETP, CHAT, CHD9, CHI3L1, CHMP1B, CHRNA4, CHST3, CIAO3, CIC, CLDN15, CLDN7, CLDN9, CLIC3, CLTC, CNTLN, COA1, COL10A1, COL11A1, COL16A1, COL4A6, COL5A1,
COPE, CPN2, CPSF7, CRISP3, CRK, CROCC, CYP19A1, CYP1A1, CYP2D6, CYP51A1, DAXX, DBN1, DCAKD, DDOST, DDR1, DDX18, DDX5, DEGS1, DENND5A, DGKA, DHRS2, DICER1, DLD, DLX4, DNAAF1,
DNPH1, DOT1L, DPAGT1, DSCC1, DUSP3, DYNC1H1, DYRK1B, E2F3, EED, EGFR, EHMT1, EID1, EIF2AK1, EIF4EBP1, EIF4G1, ELAVL3, ELF5, ELMO1, EML3, EPHA4, EPO, EPOR, EPS8, ERI2, EVA1B,
FAM215A, FAM50A, FBXW4P1, FCAR, FERMT2, FGF18, FGFR2, FHL1, FOLH1, FRAT1, FRAT2, FUBP1, FUT2, FUT9, FXYD3, GABPB1, GABRA5, GABRG2, GAP43, GAS7, GAST, GATA3, GDF2, GFER, GFI1B,
GGTLC2, GIP, GK, GMIP, GML, GMPR2, GNA11, GNAO1, GNAS, GNB3, GNPDA1, GOLGA7, GORASP2, GPATCH3, GPLD1, GPM6B, GPR25, GPX7, GRAMD1C, GRIA2, GRIA3, GRK3, GSTA1, GTF2A1, GTF2H5,
GTPBP4, GUCA2B, GUCY1A2, H2AC16, H2AC6, H2AC8, H2AZ2, H2BC5, H2BC9, H3C11, HAL, HAMP, HCN2, HLA-DMA, HMGCS1, HNRNPC, HOXC4, HROB, IARS2, IGF2R, IKBKE, IL1B, INPP1, INTS15, ITGB5,
JMJD6, KCNN2, KHDC4, KIFBP, LAGE3, LINC00574, LSR, LYRM1, MACF1, MRM2, MYL9, NDUFS3, NENF, NOP14-AS1, NOSIP, NPRL2, NPRL3, NTRK2, NUMA1, OXCT1, PAFAH1B3, PCM1, PEBP1, PIGB, PIP4K2B,
PNLIPRP2, POLG2, POP4, POU4F2, POU4F3, PSME2, PTPN1, PTPRC, PUF60, RAB31, RALA, REEP4, RFX5, RPL23AP7, RPL39L, RPN1, RPS6, RTL10, SACK1E, SATB1, SDHB, SH3BP5, SLC14A2, SLC2A9, SMC4,
STAT5B, TENT5A, TFDP1, TGFBR2, TIMM17B, TMEM242, TMEM267, TOP2A, TOR1A, TRAM2, TXNL4B, UBE2A, UBE3C, WASF3, YJU2, ZC2HC1C
